# CPC009 MCF7 6H-BRD-K15716662-10.0

Organism: Homo sapiens
Source: Enrichr library LINCS L1000 Chem Pert
Set type: genes differentially expressed after treatment with a drug or compound
Resource: https://clue.io/

Up-regulated or higher (85):
COLGALT2, ARRB2, CPN2, ATP5PF, CLDN7, ADAM20, CYP51A1, AP3S2, H2BC4, FRMPD1, CRBN, JAG1, CA14, PTPRC, ARHGAP35, PTPRF, MKNK1, IGFBP1, DPM2, EDA, RAD50, CACYBP, CCL25, PAGR1, BMP10,
ADRA1A, CACNG4, CCKBR, HIGD1B, ATP2B1, HEMK1, FGFR4, AXIN1, DHRS12, FERMT2, GTF2E2, TAF7L, EPOR, GHR, GAPDH, BBIP1, TAF1A, GOLGA1, BMP15, DICER1, ODAD2, IDH2, ARID5B, TRIM13, DHRS7,
DMWD, ADSL, CASP1, COPZ2, PTK2B, PLCE1, APMAP, SMNDC1, ESR1, TLCD3A, CCND2, CEBPZ, DR1, CACNA1I, ARHGAP28, HOMER2, EBF2, ITPR1, ARIH1, PGRMC1, FAM13B, BABAM2, PAX8, ANXA11, GLP2R,
CDC14B, ADH5, CACNG5, CA12, KIAA0753, CD164, C1orf35, ATG9A, IL16, BBS4

Down-regulated or lower (37):
- ARHGAP25 (Rho GTPase activating protein 25)
- ASB4 (ankyrin repeat and SOCS box containing 4)
- ASGR1 (asialoglycoprotein receptor 1)
- B3GALT1 (beta-1,3-galactosyltransferase 1)
- CCND3 (cyclin D3)
- CDC45 (cell division cycle 45)
- COG7 (component of oligomeric golgi complex 7)
- COL4A1 (collagen type IV alpha 1 chain)
- COX17 (cytochrome c oxidase copper chaperone COX17)
- CTSE (cathepsin E)
- CUL9 (cullin 9)
- DCAF7 (DDB1 and CUL4 associated factor 7)
- DUSP1 (dual specificity phosphatase 1)
- EED (embryonic ectoderm development)
- EGFR (epidermal growth factor receptor)
- GNB1 (G protein subunit beta 1)
- HADHA (hydroxyacyl-CoA dehydrogenase trifunctional multienzyme complex subunit alpha)
- HIPK2 (homeodomain interacting protein kinase 2)
- ICAM3 (intercellular adhesion molecule 3)
- JMJD6 (jumonji domain containing 6, arginine demethylase and lysine hydroxylase)
- MELK (maternal embryonic leucine zipper kinase)
- MTCL1 (microtubule crosslinking factor 1)
- NRAS (NRAS proto-oncogene, GTPase)
- NTRK2 (neurotrophic receptor tyrosine kinase 2)
- PCM1 (pericentriolar material 1)
- PPP1R7 (protein phosphatase 1 regulatory subunit 7)
- PSMA7 (proteasome 20S subunit alpha 7)
- PSORS1C2 (psoriasis susceptibility 1 candidate 2)
- RASGRP2 (RAS guanyl releasing protein 2)
- RNPS1 (RNA binding protein with serine rich domain 1)
- RRN3 (RNA polymerase I transcription factor RRN3)
- SLC35A1 (solute carrier family 35 member A1)
- ST7 (suppression of tumorigenicity 7)
- TFDP1 (transcription factor Dp-1)
- TGM1 (transglutaminase 1)
- TJAP1 (tight junction associated protein 1)
- TUBB6 (tubulin beta 6 class V)
